# RNF166

Organism: Homo sapiens
Source: Harmonizome dataset CM4AI KOLF21J CRISPRi Gene Perturbation Atlas
Set type: gene perturbation
Association: gene-gene perturbation associations by differential expression of gene A following perturbation of gene B
Measurement: gene expression by RNA-seq

ring finger protein 166.  (NCBI Entrez Gene Database, 115992)

Increased expression (261):
RAET1E, TNFSF15, MBD3L3, ADAM33, GFAP, SPOCD1, CIITA, GYPB, REN, ARHGEF15, BRINP2, HAS1, SOX14, HGD, TMPRSS11E, ABCC9, MYBPHL, CSRP3, CLEC12A, SLC5A8, NPAP1, SLC26A9, DUXB, PTX3, PKP1,
SFTPD, OR6A2, ACVRL1, KISS1R, CSNK2A3, OIT3, GPAT2, ZNF804A, RAMP3, SGCA, CAMK1G, METTL21C, MEIG1, EYA4, MYO1A, BMP3, DPPA3, GNG13, LONRF2, S100A5, SPINK13, SPINK14, MISP, MUC20, BFSP2,
ATOH8, TAS2R19, DCST1, CYP26C1, APP-DT, SMIM38, TEDC1, CCDC9B, GIPC3, KY, CLDN16, APOBEC3A, CYP2C9, PROC, ASB9, ASB4, TBXT, CBLIF, LOC124902436, H2BC8, CTXND1, H3C14, AKAIN1, CBY2, CFAP97D1,
H2BC3, CFAP157, PLPP4, CFAP119, C10orf53, ZNF441, CLEC6A, KCNAB1, ZIC4, LRIT3, OR51B5, CATSPERH, PCDHB10, MAP1LC3C, MTNR1B, COX7A1, IZUMO4, OR2A1, IL5, TPTE, ACE2, ASIC4, COX8C, HAL, TAS1R1,
SAMD11, LRRC3C, UTS2, PGLYRP2, HSPB6, MYH13, DDX47, C5orf46, DNAJB13, SLC32A1, OLFML1, SULT2A1, C11orf16, IL36R, CYS1, APBB1IP, WNT7A, CCDC183, PPP1R14C, CER1, ERICH6B, KLF4, FBXO47, DYDC1, NXNL1,
GPR12, UBQLNL, TNR, FATE1, S100A14, SLCO2A1, BTNL8, GLOD5, SLC22A24, UTS2R, CYTH4, RBBP8NL, NKX6-1, GPR150, KCNA7, CCNA1, CNGB1, TTC22, SLC36A2, GOLGA8M, GOLGA8R, MYH7B, MOS, VSTM1, LY96,
ZC3H12D, EPHA8, SIGLEC15, SPHKAP, B4GALNT1, INCA1, ADGRD1, OR4D1, SH2D1B, PHACTR3, FUT3, MSANTD1, TGM1, SPNS3, SLCO1C1, MST1, SLC28A1, KCNH3, GRAPL, DAND5, TSKS, CD8A, NUTM2G, DDX4, LRRC74A,
MMP3, CD177, IL37, POPDC2, TCN1, MMP12, NLRP8, FNDC9, CCDC154, TBC1D26, OR13A1, KCNC2, PLA2G4D, SPATA32, ANXA1, ADPRHL1, FAM133A, HEYL, ZSCAN20, ADRA1D, DRD4, RAB1A, RPS6KA6, HUWE1, GPR34,
ZNF519, RBM24, MYO18B, SLC13A5, ACSL1, KCNJ3, FAM78A, MFSD6, CBR3, YWHAQ, SGF29, PAK2, STAC, TMEM176B, ADAMTSL2, MAP1LC3B, APOLD1, HMGCLL1, ALG1, PELI2, PPP4R3B, RPP40, PDE7B, PLIN4, INSL6,
DNASE1L1, SLC24A4, SPDYE16, LPAR5, ATP2B4, STN1, DCAF11, CYP1B1, PSIP1, EXOSC1, PCSK1N, CKMT2, EFCAB14, FRRS1L, USH1C, SLCO1A2, CRB3, KCNIP4, XPO7, CCL26, PRLR, DCTN1, ANG, PPARA, DDX41,
SMIM19, CSAD, WIPI1, CHORDC1, H2BC11, TMEM170A, TSNAX, SYT15B, SPATA20, VAPB, PEF1

Decreased expression (112):
- CCDC63 (coiled-coil domain containing 63)
- KLHL34 (kelch like family member 34)
- KIF12 (kinesin family member 12)
- SPDYE2 (speedy/RINGO cell cycle regulator family member E2)
- CLCNKA (chloride voltage-gated channel Ka)
- ANKRD2 (ankyrin repeat domain 2)
- TMEM229B (transmembrane protein 229B)
- CCDC17 (coiled-coil domain containing 17)
- GH1 (growth hormone 1)
- ZKSCAN7 (zinc finger with KRAB and SCAN domains 7)
- COL6A3 (collagen type VI alpha 3 chain)
- LEF1 (lymphoid enhancer binding factor 1)
- ARID5A (AT-rich interaction domain 5A)
- SPAG6 (sperm associated antigen 6)
- OLIG1 (oligodendrocyte transcription factor 1)
- RASA4B (RAS p21 protein activator 4B)
- NCF2 (neutrophil cytosolic factor 2)
- TRAM1 (translocation associated membrane protein 1)
- GMNC (geminin coiled-coil domain containing)
- HYDIN (HYDIN axonemal central pair apparatus protein)
- GPR156 (G protein-coupled receptor 156)
- SPINK6 (serine peptidase inhibitor Kazal type 6)
- NOTO (notochord homeobox)
- SPX (spexin hormone)
- UPK3A (uroplakin 3A)
- MYOT (myotilin)
- KCNK13 (potassium two pore domain channel subfamily K member 13)
- LAMA3 (laminin subunit alpha 3)
- LRRC36 (leucine rich repeat containing 36)
- FIBIN (fin bud initiation factor homolog)
- CCER2 (coiled-coil glutamate rich protein 2)
- JSRP1 (junctional sarcoplasmic reticulum protein 1)
- NAT1 (N-acetyltransferase 1)
- LOC122526780 (uncharacterized LOC122526780)
- NPM2 (nucleophosmin/nucleoplasmin 2)
- RABGGTA (Rab geranylgeranyltransferase subunit alpha)
- PRDM7 (PR/SET domain 7)
- CRACR2A (calcium release activated channel regulator 2A)
- ACOX2 (acyl-CoA oxidase 2)
- F10 (coagulation factor X)
- ADAMTS14 (ADAM metallopeptidase with thrombospondin type 1 motif 14)
- CLBA1 (clathrin binding box of aftiphilin containing 1)
- BLACAT1 (BLACAT1 overlapping LEMD1 locus)
- NUDT7 (nudix hydrolase 7)
- RETREG3 (reticulophagy regulator family member 3)
- IER3IP1 (immediate early response 3 interacting protein 1)
- PLA2G4C (phospholipase A2 group IVC)
- OMA1 (OMA1 zinc metallopeptidase)
- TRAPPC14 (trafficking protein particle complex subunit 14)
- TMEM170B (transmembrane protein 170B)
- SLC35A3 (solute carrier family 35 member A3)
- APOBEC3F (apolipoprotein B mRNA editing enzyme catalytic subunit 3F)
- TIPARP (TCDD inducible poly(ADP-ribose) polymerase)
- CERCAM (cerebral endothelial cell adhesion molecule)
- LINGO3 (leucine rich repeat and Ig domain containing 3)
- G0S2 (G0/G1 switch 2)
- H4C1 (H4 clustered histone 1)
- MT1E (metallothionein 1E)
- SLFN5 (schlafen family member 5)
- PRR7 (proline rich 7, synaptic)
- ZNF660 (zinc finger protein 660)
- KCNQ4 (potassium voltage-gated channel subfamily Q member 4)
- ZC3H8 (zinc finger CCCH-type containing 8)
- HEATR5A (HEAT repeat containing 5A)
- AFAP1L2 (actin filament associated protein 1 like 2)
- SH3RF3 (SH3 domain containing ring finger 3)
- ERGIC1 (endoplasmic reticulum-golgi intermediate compartment 1)
- CLVS2 (clavesin 2)
- PPP2R2D (protein phosphatase 2 regulatory subunit Bdelta)
- CTBP1 (C-terminal binding protein 1)
- OR2F1 (olfactory receptor family 2 subfamily F member 1)
- IL17RE (interleukin 17 receptor E)
- PPP1R13B (protein phosphatase 1 regulatory subunit 13B)
- ROCK2 (Rho associated coiled-coil containing protein kinase 2)
- ITGB1 (integrin subunit beta 1)
- TMEM81 (transmembrane protein 81)
- GPSM2 (G protein signaling modulator 2)
- SLIT1 (slit guidance ligand 1)
- C1R (complement C1r)
- CORO2B (coronin 2B)
- POU2F2 (POU class 2 homeobox 2)
- NAIF1 (nuclear apoptosis inducing factor 1)
- DACT3 (dishevelled binding antagonist of beta catenin 3)
- MYLK3 (myosin light chain kinase 3)
- TRIM11 (tripartite motif containing 11)
- VPS45 (vacuolar protein sorting 45 homolog)
- NHS (NHS actin remodeling regulator)
- PHAX (phosphorylated adaptor for RNA export)
- LRRC75A (leucine rich repeat containing 75A)
- CCDC18 (coiled-coil domain containing 18)
- ZNF880 (zinc finger protein 880)
- EBPL (EBP like)
- WAPL (WAPL cohesin release factor)
- RALBP1 (ralA binding protein 1)
- WWC1 (WW and C2 domain containing 1)
- FMC1 (formation of mitochondrial complex V assembly factor 1)
- CDK15 (cyclin dependent kinase 15)
- HECW1 (HECT, C2 and WW domain containing E3 ubiquitin protein ligase 1)
- DPF2 (double PHD fingers 2)
- FREM3 (FRAS1 related extracellular matrix 3)
- TOMM34 (translocase of outer mitochondrial membrane 34)
- ODC1 (ornithine decarboxylase 1)
- BAIAP2L1 (BAR/IMD domain containing adaptor protein 2 like 1)
- MCCC2 (methylcrotonyl-CoA carboxylase subunit 2)
- LPGAT1 (lysophosphatidylglycerol acyltransferase 1)
- SNX4 (sorting nexin 4)
- ASAP3 (ArfGAP with SH3 domain, ankyrin repeat and PH domain 3)
- ABRAXAS2 (abraxas 2, BRISC complex subunit)
- PBXIP1 (PBX homeobox interacting protein 1)
- PREX1 (phosphatidylinositol-3,4,5-trisphosphate dependent Rac exchange factor 1)
- ACBD5 (acyl-CoA binding domain containing 5)
- DCTPP1 (dCTP pyrophosphatase 1)
